Organism: Homo sapiens
Source: Harmonizome dataset LINCS L1000 CMAP Signatures of Differentially Expressed Genes for Small Molecules
Set type: small molecule perturbation
Association: gene-small molecule associations by differential expression of gene following small molecule perturbation
Measurement: gene expression by L1000 assay

Increased expression (54):
1060P11.3, ADAMTS1, ADIRF, ATF3, BCL6, BMP2, BTG1, CAPG, CCN1, CD24, DUSP1, DUSP2, DUSP6, EGR1, EGR3, EMP1, EREG, FOSB, GADD45B, GATA3, GEM, HILPDA, ID3, IER3, IGF1R,
IL6, INHBA, JUN, KLF2, KLF6, KRT18, KRT20, LOX, MAFF, MYC, NEBL, NNMT, NR4A1, NR4A3, PIM1, PLPP3, POLD4, PRSS3, RCAN1, RGS1, RGS4, SERPINA3, SERPINE1, SLC3A1, SMAGP,
TFF3, THBS1, VEGFC, ZFP36

Decreased expression (12):
ANKRD10, ARHGEF3, ELP1, FRZB, GUCY1B1, HACD3, IGKV1-5, LMO3, MUC16, PTPRO, SERINC5, TRIB2

Gene list: BRD-K17023947_-666_HEPG2_6.0_h_10.0_um
